Gene set: LY-2109761
Species: Homo sapiens
Database: Harmonizome dataset LINCS L1000 CMAP Chemical Perturbation Consensus Signatures
Set type: small molecule perturbation
Association: gene-small molecule associations by differential expression of gene following small molecule perturbation
Measurement: gene expression by L1000 assay

Increased expression (2):
- MAMLD1 (mastermind like domain containing 1)
- ATP2B2 (ATPase plasma membrane Ca2+ transporting 2)

Decreased expression (6):
EPHB2, E2F2, RPS4Y1, ALDOC, TGFBI, GPR35
